Organism: Homo sapiens
Source: Enrichr library LINCS L1000 Chem Pert
Set type: genes differentially expressed after treatment with a drug or compound
Resource: https://clue.io/

Up-regulated or higher (87):
- ABCE1 (ATP binding cassette subfamily E member 1)
- ABI2 (abl interactor 2)
- ACAA2 (acetyl-CoA acyltransferase 2)
- ACTL7A (actin like 7A)
- ADA (adenosine deaminase)
- ADRA1A (adrenoceptor alpha 1A)
- ADRA2A (adrenoceptor alpha 2A)
- ADRA2B (adrenoceptor alpha 2B)
- AGFG2 (ArfGAP with FG repeats 2)
- APMAP (adipocyte plasma membrane associated protein)
- ARFIP1 (ARF interacting protein 1)
- ARID5B (AT-rich interaction domain 5B)
- ASB4 (ankyrin repeat and SOCS box containing 4)
- ASPN (asporin)
- ATG9A (autophagy related 9A)
- ATOSB (atos homolog B)
- ATP6V0E1 (ATPase H+ transporting V0 subunit e1)
- BBS4 (Bardet-Biedl syndrome 4)
- BTBD2 (BTB domain containing 2)
- BTF3P11 (basic transcription factor 3 pseudogene 11)
- C11orf71 (chromosome 11 open reading frame 71)
- CCHCR1 (coiled-coil alpha-helical rod protein 1)
- CDC14A (cell division cycle 14A)
- CDK10 (cyclin dependent kinase 10)
- CREB3L1 (cAMP responsive element binding protein 3 like 1)
- CYP1A2 (cytochrome P450 family 1 subfamily A member 2)
- DICER1 (dicer 1, ribonuclease III)
- EDA2R (ectodysplasin A2 receptor)
- EIF3A (eukaryotic translation initiation factor 3 subunit A)
- GNAT1 (G protein subunit alpha transducin 1)
- GTF2H2B (general transcription factor IIH subunit 2B (pseudogene))
- HFE (homeostatic iron regulator)
- HMOX1 (heme oxygenase 1)
- HNRNPA3 (heterogeneous nuclear ribonucleoprotein A3)
- IGFBP1 (insulin like growth factor binding protein 1)
- IGFBP2 (insulin like growth factor binding protein 2)
- IL16 (interleukin 16)
- IL21R (interleukin 21 receptor)
- INTS9 (integrator complex subunit 9)
- INVS (inversin)
- KCNK15 (potassium two pore domain channel subfamily K member 15)
- KDM4C (lysine demethylase 4C)
- KIF1B (kinesin family member 1B)
- KIRREL1 (kirre like nephrin family adhesion molecule 1)
- KLHL26 (kelch like family member 26)
- LAP3 (leucine aminopeptidase 3)
- LCN2 (lipocalin 2)
- LEPR (leptin receptor)
- LPCAT4 (lysophosphatidylcholine acyltransferase 4)
- MACF1 (microtubule actin crosslinking factor 1)
- MPP3 (MAGUK p55 scaffold protein 3)
- MTMR1 (myotubularin related protein 1)
- MYO1F (myosin IF)
- NOL3 (nucleolar protein 3)
- NPEPL1 (aminopeptidase like 1)
- NR0B2 (nuclear receptor subfamily 0 group B member 2)
- NUDT21 (nudix hydrolase 21)
- PDIA6 (protein disulfide isomerase family A member 6)
- PIP4K2A (phosphatidylinositol-5-phosphate 4-kinase type 2 alpha)
- PKLR (pyruvate kinase L/R)
- PLS1 (plastin 1)
- PRDX1 (peroxiredoxin 1)
- PREPL (prolyl endopeptidase like)
- PTGDR (prostaglandin D2 receptor)
- PUS7L (pseudouridine synthase 7 like)
- RASGRF1 (Ras protein specific guanine nucleotide releasing factor 1)
- RASGRP2 (RAS guanyl releasing protein 2)
- REEP4 (receptor accessory protein 4)
- RGS5 (regulator of G protein signaling 5)
- RNF34 (ring finger protein 34)
- RPA1 (replication protein A1)
- RPL18 (ribosomal protein L18)
- RREB1 (ras responsive element binding protein 1)
- SHTN1 (shootin 1)
- TCF12 (transcription factor 12)
- TDP2 (tyrosyl-DNA phosphodiesterase 2)
- TIMELESS (timeless circadian regulator)
- TIPARP (TCDD inducible poly(ADP-ribose) polymerase)
- TMEM161A (transmembrane protein 161A)
- TNK2 (tyrosine kinase non receptor 2)
- TRAM2 (translocation associated membrane protein 2)
- TRIM13 (tripartite motif containing 13)
- WASHC3 (WASH complex subunit 3)
- WNT7A (Wnt family member 7A)
- WSB2 (WD repeat and SOCS box containing 2)
- ZNF451 (zinc finger protein 451)
- ZSCAN32 (zinc finger and SCAN domain containing 32)

Down-regulated or lower (55):
- ABCA5 (ATP binding cassette subfamily A member 5)
- ADCY2 (adenylate cyclase 2)
- ADGRB1 (adhesion G protein-coupled receptor B1)
- AGL (amylo-alpha-1,6-glucosidase and 4-alpha-glucanotransferase)
- AK2 (adenylate kinase 2)
- AKT1 (AKT serine/threonine kinase 1)
- ASAH1 (N-acylsphingosine amidohydrolase 1)
- ATN1 (atrophin 1)
- ATP6V0A2 (ATPase H+ transporting V0 subunit a2)
- ATP6V0C (ATPase H+ transporting V0 subunit c)
- BAHD1 (bromo adjacent homology domain containing 1)
- BCAT1 (branched chain amino acid transaminase 1)
- BET1 (Bet1 golgi vesicular membrane trafficking protein)
- BIRC7 (baculoviral IAP repeat containing 7)
- C6orf62 (chromosome 6 open reading frame 62)
- CARMIL1 (capping protein regulator and myosin 1 linker 1)
- CCNB1 (cyclin B1)
- CD33 (CD33 molecule)
- CDKN2D (cyclin dependent kinase inhibitor 2D)
- CLN5 (CLN5 lysosomal BMP synthase)
- CPNE6 (copine 6)
- CRY2 (cryptochrome circadian regulator 2)
- CTSD (cathepsin D)
- CYBB (cytochrome b-245 beta chain)
- CYP1A1 (cytochrome P450 family 1 subfamily A member 1)
- EDEM1 (ER degradation enhancing alpha-mannosidase like protein 1)
- EFCAB11 (EF-hand calcium binding domain 11)
- EHD3 (EH domain containing 3)
- EPAS1 (endothelial PAS domain protein 1)
- EPHA3 (EPH receptor A3)
- FERMT2 (FERM domain containing kindlin 2)
- FTSJ1 (FtsJ RNA 2'-O-methyltransferase 1)
- GABRA4 (gamma-aminobutyric acid type A receptor subunit alpha4)
- GPRASP3 (G protein-coupled receptor associated sorting protein family member 3)
- GYPB (glycophorin B (MNS blood group))
- GYS1 (glycogen synthase 1)
- H2AC11 (H2A clustered histone 11)
- H2BC8 (H2B clustered histone 8)
- HK1 (hexokinase 1)
- HSD17B12 (hydroxysteroid 17-beta dehydrogenase 12)
- IL13RA1 (interleukin 13 receptor subunit alpha 1)
- KIAA0485
- LDLRAP1 (low density lipoprotein receptor adaptor protein 1)
- NPC1 (NPC intracellular cholesterol transporter 1)
- NPR2 (natriuretic peptide receptor 2)
- NR2C2 (nuclear receptor subfamily 2 group C member 2)
- NR2E1 (nuclear receptor subfamily 2 group E member 1)
- NUS1P3 (NUS1 pseudogene 3)
- PLEKHH3 (pleckstrin homology, MyTH4 and FERM domain containing H3)
- PROS1 (protein S)
- PRPF18 (pre-mRNA processing factor 18)
- RECK (reversion inducing cysteine rich protein with kazal motifs)
- SH3BP5 (SH3 domain binding protein 5)
- SNHG20 (small nucleolar RNA host gene 20)
- ZPBP (zona pellucida binding protein)

Set: CPC013 A549 24H-f9428-10.0
